Experiment: SETDB1 KD THP1 HUMAN GSE103409 SGRNA6DAY7 RNASEQ UP
Species: Homo sapiens
Database: ChEA3 benchmark signatures
Content: genes that go up after a single transcription factor is knocked out, knocked down or overexpressed (GEO study)

Genes (493):
EIF6 SFMBT2 MCM3 EIF4B SEC16A DNAJC5 SRRM2 LCP2 HSP90AB1 TCHH CAPRIN1 NAPSA WDR1 MT-ND5 SRSF1 KMT2B MX2 UBA7 CTPS1 APP SERBP1 KHDC4 CYRIB HERC2 TMEM63A
EMILIN2 MDN1 PDIA3 GOLGA8B CANX TTYH3 WAPL EEF2 SMARCA2 STX16 SEC61A1 POLG MYO1F YWHAG IFI16 OAS2 EDEM3 XRN2 USP15 SCARB2 GNB1 EIF4G1 MSN TENT5A IFI35
IFIH1 HSPD1 KDM4A PDIA6 SMARCA4 ATXN2L MMP14 P2RY8 ATP5F1A SF3B2 USP18 CCT6A PRPF8 ZNFX1 GSE1 CD68 IL6R WSB1 TRIP12 TXNRD1 GBF1 SIGLEC1 SMG5 ZFP91 B4GALT5
EIF4G2 HNRNPAB ATF6B TRA2B FUS UQCRC1 WASH5P NPIPB5 RRBP1 NPLOC4 SZT2 FEM1B SP110 XPO6 PTPN12 DNAJA1 CDC50A UBR4 LRPPRC RPN1 DENND4B FRY BTAF1 ARHGAP11A CTSB
IFI30 CREG1 CYBA OGT HNRNPK TCP1 EWSR1 CCT3 IGF2R ATP6V0B PSMD2 TNPO1 RBM25 LY6E SATB1 SMG1 PRKDC EFTUD2 PARP1 BAZ2A SF3B1 SEC24D GTF2I NUFIP2 ENG
GRB2 SYNCRIP ZNF207 RPAP2 EIF4G3 LUC7L3 SON XPO1 RNF216 IFIT3 HSPA9 HSPA4 SRPRA CEBPA MX1 PLEC HMOX1 TNRC18 UNC93B1 HSPA8 TRIM14 TGFBI SLC25A3 KDM3B TRIM25
TRIM28 CSNK1D ASAH1 QKI NDUFB9 GBA1 NUP210 SET DGKZ GANAB SRGAP3 SRRM1 HADHA HNRNPH1 HUWE1 SEPHS2 SREK1 LGALS9 PRKCD NLRC5 ABR INTS3 EIF3B ANKRD11 COPG1
KCNAB2 UBB ITGB1 WNK1 IFIT1 TGOLN2 DNASE2 TP53BP2 GCN1 CLSTN1 BZW1 NBPF19 MCL1 RNF40 THRAP3 YY1AP1 HSP90AA1 DDX60L DEGS1 NUCLEOLIN BAZ1A CPM HEXB RESF1 CHD4
ATP6V0D1 DOCK10 PRAME PRKCB NCKAP1L UAP1L1 HSPH1 STIP1 PARP9 GPNMB ZC3H11A MOV10 PRPF3 EHMT2 PPP6R1 VAV1 ZC3HAV1 ADCY9 SART1 CAPG TOMM40 MROH1 ELOF1 GGA2 XRCC6
BLTP2 PNISR ERV3-1 PSME2 ADAR SEC62 TNK2 ZNF117 JMJD1C PLXNB2 CTSA SNRNP200 COLGALT1 CCAR2 INPPL1 PIEZO1 UBC EIF4A1 ZMPSTE24 PTPRC ATP5F1B PARP8 APLP2 FNDC3B B2M
ANKHD1 HNRNPA2B1 HSPA5 GOLGA3 RAB1A SLC17A5 ITGA5 MFSD1 ERP44 QSOX1 NFYC ENO1 KMT2C PTPRJ RAD23B RABL6 MTDH IFIT2 SHOX2 HDLBP GFI1 DDX3Y UBR5 SERINC1 CTSD
CPSF1 CD74 CLTC ZRANB2 SUGP2 NOMO2 SUPT5H GOLGA8N EIF3C U2SURP TRIM56 CLCN7 GDI2 AMD1 DYNC1H1 PNN PLOD1 PDXK PSMD4 MFSD12 SAMD9L BIRC6 UBAP2L NFE2L1 GSPT1
SDF4 DTX3L TOP2B IARS2 GLG1 EIF3K MYH9 TBC1D9B SCRIB TXNIP PHIP CEP170 RAB7A STAT6 MGAM CLPTM1L MIA3 POLR2A ASH1L CFLAR CTSZ LARP1 PRRC2A HNRNPA1 ATP1A1
PSMB8 CDK11B RCAN1 AZIN1 COPA CD164 RSAD2 FOXJ3 STAT1 TPR PRRC2C MYB RIGI NOMO1 KPNB1 PSMD3 DHX15 NOL6 CCT5 CTSL SETX TPCN1 MBNL1 DOCK8 PSME3
GRK2 MAZ CSDE1 PI4KA MARCHF6 CD63 STT3B ACTR3 VPS13C CA2 REXO1L1P WDR26 HYOU1 NAT8 HNRNPU PTBP1 MOGAT1 HMGA1 HNRNPF CMPK2 SMC4 PGD P3H1 ACTN1 MATR3
TLN1 IL17RA LAPTM5 HM13 BST2 HNRNPA3 VARS1 ARCN1 ADGRA2 IFI44L CPT1A CALR BAHCC1 TM9SF3 PECAM1 RANBP2 NBEAL2 SAMHD1 DNMT1 STAT2 SETD2 SLC38A10 ZEB2 STT3A HNRNPD
MR1 GLO1 LAIR1 EXOSC10 NOTCH2 CMTR1 H3-3B USP7 TDO2 ZFP69 PPIE BCLAF1 AP3D1 CHI3L1 CITED2 LTV1 DNM2 IFITM1 SNX2 YWHAZ TTC7A DDX3X CCT7 MOGAT2 BRD2
PRPF6 CTSC LAMP2 OAS3 CERS6 DDX39B HSP90B1 LYST MTRNR2L12 RBM39 ATP6V1B2 PNPT1 SCAF4 ITGAX ARF1 EIF5 LGALS3BP IFI27 ARHGEF2 PTPN7 PAK2 SFPQ MEF2D EXO5 LAP3
RNF213 HERC2P2 LYZ XRCC5 TAF7 DDX5 ST14 MTRNR2L8 PHF10 PDS5A SCAF8 HP1BP3 PDIA4 SURF4 ILF3 SCAF11 VCP HNRNPL VDAC2 CTNNB1 ATP2A2 MOB1A SMARCA5 ACTN4 TNS3
IQGAP1 ZFAND5 PTDSS1 MYO9B PABPC4 STAT3 FNBP4 PARP14 UBE2L6 ACIN1 KIAA0930 DHX9 EMC10 SLC39A7 AHCTF1 RPL7L1 CNOT1 NOL8
